# CPC014 HCC515 6H-BRD-A77467113-10.0

Organism: Homo sapiens
Source: Enrichr library LINCS L1000 Chem Pert
Set type: genes differentially expressed after treatment with a drug or compound
Resource: https://clue.io/

Up-regulated or higher (44):
REEP5, G6PC2, ZNF586, HNF4A, ELAC2, CDC40, NREP, UTP14A, CD81, AASS, CORO1A, SH3BP5, DICER1, CCKAR, HEBP1, STIMATE, EPOR, ARIH1, KHSRP, APBA1, ACTG1, IGHM, HLTF, EML3, NUDT7,
CLN3, HSP90B1, FOXC2, ANKRD12, MPC2, ATG4B, DMWD, HLF, PTK2B, CRBN, CCL25, BSPRY, HNF4G, MELK, EP300, ALDOB, LAP3, RAP2A, HSPH1

Down-regulated or lower (47):
- ADAMTS7 (ADAM metallopeptidase with thrombospondin type 1 motif 7)
- ADCY9 (adenylate cyclase 9)
- ALPL (alkaline phosphatase, biomineralization associated)
- ANK2 (ankyrin 2)
- ASMT (acetylserotonin O-methyltransferase)
- BCL7A (BAF chromatin remodeling complex subunit BCL7A)
- BLNK (B cell linker)
- BLOC1S1 (biogenesis of lysosomal organelles complex 1 subunit 1)
- BLTP2 (bridge-like lipid transfer protein family member 2)
- CACNA1I (calcium voltage-gated channel subunit alpha1 I)
- CALU (calumenin)
- CAPNS1 (calpain small subunit 1)
- CAPRIN1 (cell cycle associated protein 1)
- CDC14A (cell division cycle 14A)
- COPS7B (COP9 signalosome subunit 7B)
- COPS8 (COP9 signalosome subunit 8)
- CTNNA1 (catenin alpha 1)
- EGFR (epidermal growth factor receptor)
- ETF1 (eukaryotic translation termination factor 1)
- FOXD2 (forkhead box D2)
- FUBP1 (far upstream element binding protein 1)
- GFI1B (growth factor independent 1B transcriptional repressor)
- GFPT1 (glutamine--fructose-6-phosphate transaminase 1)
- GPAA1 (glycosylphosphatidylinositol anchor attachment 1)
- HCN2 (hyperpolarization activated cyclic nucleotide gated potassium and sodium channel 2)
- HESX1 (HESX homeobox 1)
- IDH3A (isocitrate dehydrogenase (NAD(+)) 3 catalytic subunit alpha)
- MFSD1 (major facilitator superfamily domain containing 1)
- MTCL1 (microtubule crosslinking factor 1)
- NRP1 (neuropilin 1)
- NRXN2 (neurexin 2)
- OXCT1 (3-oxoacid CoA-transferase 1)
- P2RY14 (purinergic receptor P2Y14)
- P2RY2 (purinergic receptor P2Y2)
- PLEKHH3 (pleckstrin homology, MyTH4 and FERM domain containing H3)
- RBCK1 (RANBP2-type and C3HC4-type zinc finger containing 1)
- SATB1 (SATB homeobox 1)
- SGF29 (SAGA complex associated factor 29)
- SMYD3 (SET and MYND domain containing 3)
- SPAG7 (sperm associated antigen 7)
- STAT5B (signal transducer and activator of transcription 5B)
- TIMM22 (translocase of inner mitochondrial membrane 22)
- ZNF274 (zinc finger protein 274)
- ZRSR2 (zinc finger CCCH-type, RNA binding motif and serine/arginine rich 2)
- ZSCAN12 (zinc finger and SCAN domain containing 12)
- ZSCAN16 (zinc finger and SCAN domain containing 16)
- ZYX (zyxin)
